Gene list: Biperiden
Species: Homo sapiens
Database: Enrichr library LINCS L1000 Chem Pert Consensus Sigs
Set type: genes differentially expressed after treatment with a drug or compound
Resource: https://maayanlab.cloud/sigcom-lincs/#/Download

Up-regulated or higher (249):
DTL, GSE1, COL17A1, CREB1, SLC7A7, SHCBP1, CA4, SPINK1, TCIM, IVNS1ABP, CHEK1, SLC39A14, GPC3, NOLC1, CCNA2, POSTN, CAV1, COL2A1, ITIH5, TGFBR3, GIMAP4, PAK1, JCHAIN, MKI67, CASP10,
LY75, KIF20A, KIF15, PKP4, JAG1, ARNT2, ADAT1, FBXO21, DHRS9, ID1, KIF14, FCRL2, BID, FOXC1, CIAO3, ADD3, TPSB2, SHC1, SFRP1, MAPK13, EML4, FZD6, TLR2, HSD11B2, DENND1B,
KIF23, S100A9, ALDH18A1, MFAP5, CARMIL1, XPNPEP1, PFKFB3, CANX, FSCN1, CPA3, ACKR1, HK2, PSMD11, CYP1B1, PRG2, ARL14, CLC, FLRT3, TFDP1, MAB21L2, ID3, PLK1, GPA33, BUB1, TRIM44,
HOXD1, TCTN3, ODC1, GORASP2, DLC1, CDC45, MYO1B, CLIC5, FABP4, ALDH1A1, CADPS2, STOML2, DMBT1, ANXA1, KRT20, MYH11, AKR1C1, PCDH9, MDFIC, PIP5K1B, RAPGEF5, ADGRG2, MYH10, PRRC2C, ORC1,
MECOM, FANCI, ZNF217, UBE2E3, GNE, SLC25A5, CXCL14, AKR1C3, GALC, ATG3, SV2B, CYP4B1, MGP, HSPA4, IRAK3, TBC1D9, PPOX, MED1, RAD51AP1, FKBP4, PREP, SCGB1A1, HSPA8, PRDX4, LMO4,
COL15A1, CRABP1, REEP5, IGF1, NPTX1, TYRP1, HLA-DRA, AKR1C2, NCAPH, MTUS1, SNTB2, CDCA4, PTPRZ1, STK39, ADH1B, FBN1, RNASE1, HELLS, ACKR3, PSAT1, AKR1B10, HSD17B2, CXCL12, COL4A5, SPC25,
CSF2RB, PRMT5, MEP1A, NRN1, ADI1, FRZB, CDCA3, PELI1, PAPSS1, DDX21, ZNF395, PDGFD, SELENBP1, MSANTD2, HSPA13, S100A8, FANCG, FOXM1, FNDC3B, MCCC1, ADAM28, FBLN1, TGFBR2, ARHGEF40, CYTL1,
SRPK1, RC3H2, DCLK1, RELN, CREB3L2, CX3CR1, XPO7, CASP2, PRR4, SPAG6, ITGA6, POLR3K, TBL1XR1, PBX1, CXADR, XK, ECT2, KIF11, E2F2, CKS1B, TCN1, KIF18A, SRGN, CFD, GIMAP6,
PDE4B, LAMP3, MCM10, ATP1A1, PTH2R, RBM5, CHAC1, NPY1R, FXYD3, MBD2, CFH, KLF4, HAT1, ROBO1, AOC3, ADIPOQ, SIRPA, MARCKS, CXCL5, CRABP2, NFATC3, PBK, CHRDL1, CD36, MELK,
RAB1A, CD93, VWF, FGFR2, FCGR3B, TOP2A, RFC5, FABP1, PIK3C2B, NOTCH2, IARS2, CSTA, RPS6KA5, TPSAB1, TMPO, CD40, LYZ, UBE2C, FBXW7, CDC42EP3, ILF2, NDNF, DSC3, GPX2

Down-regulated or lower (243):
GSDME, PLIN2, ACP5, PHYH, MYL6B, DHRS2, ATF3, WASHC4, CD52, HSD11B1, SLC1A3, IFI27, ZNF277, PPP1R15A, CRIP1, HPSE, HSPB1, CYP2E1, IRF7, GAL, IFI30, MAGEB2, ISG15, PXDC1, PLPP2,
CTSD, EFHD1, CD81, MAP7, PTGDS, TIMM22, TPM4, TCTA, AGT, FADS2, COG7, OSBPL8, MICAL2, ABHD17A, TMOD1, NPY, GPR88, F12, DUSP5, MPPED2, FTH1, VEGFA, TSPOAP1, CEP57, RHOB,
BHMT2, ARPP21, HEXB, NDUFA3, CAP1, CHRNA9, STYXL1, RGS1, ALDH3A2, SQLE, MEA1, LEF1, RRAGD, AOX1, SLC16A6, BIK, MAP3K5, POLG2, CHI3L1, ABHD11, SPON2, ABAT, SLC27A5, FLT3, OPN3,
CCDC85B, DDX6, DIAPH1, SRD5A1, LAT2, TPST2, TMEM158, RIC8A, RFC2, PPP1CB, AMACR, TNNT1, CLEC11A, CPM, POLR2J, NNAT, POR, PENK, IFI44L, AKAP12, MAPKBP1, IFITM2, CP, SLC25A14, ID4,
APOC1, STK26, HMOX1, HTRA1, TNIP2, ARPC1B, SIGIRR, ORAI3, TCL1A, NUSAP1, HMGCS1, CSTB, DNAJB2, SOD2, CD69, CAPG, LCN2, LAMP5, MLPH, NDRG4, SLCO4A1, TRIP6, ATP6V1D, CXCL3, BAALC,
VPREB1, BPGM, NSG1, TSC22D1, SALL1, PXDN, GMPR, FBN2, PRKCZ, DNALI1, LRRC15, BSPRY, SC5D, APOBEC3G, MSMO1, PINLYP, PTN, VWA1, CTSZ, CCDC88A, TIMP1, MMP9, TTC39A, UBL3, MCUB,
TRIB2, CLIC3, NSMF, ALOX15B, LDOC1, GRAMD4, INHBA, KANK2, PGGHG, DLK1, CD9, CLDN4, TNFAIP3, IFITM3, APOE, RETREG2, SH3BGR, CDKN1C, CGA, DIRAS3, MXRA7, SLC14A1, PEG3, CTSB, LGALS3,
GPR183, SERPING1, IFITM1, CPS1, PUF60, HCFC1R1, NBL1, RASGRP2, TAF10, SIGLEC15, SLC47A1, KLK2, NR1H2, RBP1, CHI3L2, RETREG1, IRF9, RDH11, PITPNC1, NNMT, ITGB4, NPIPB3, MICAL1, ZNF394, AKAP8L,
BUD31, SEM1, WASF1, PDLIM3, HS1BP3, QPCT, COCH, AGR2, TM7SF2, CXCL2, SMURF2, CNPY3, KRT7, MYH9, ZNF91, CLDN7, TRAPPC3, SRC, SCD, CXCL13, CCNB1IP1, PALLD, APOC2, WDR1, BAG2,
SERPINB2, ACTN1, STEAP1, SIRT3, HLA-A, NPC2, AR, GPX1, TGM2, CLDN3, STIMATE, PLA2G7, JUND, HSD17B6, PCP4, GNMT, KLK3, RAMP1
